Organism: Homo sapiens
Source: Enrichr library L1000 Kinase and GPCR Perturbations
Set type: genes differentially expressed after knockdown, knockout, mutation or overexpression of the named gene
Resource: https://clue.io/

Up-regulated or higher (300):
PLPP2, IKZF4, FLI1, RAD51D, SGPL1, ESRRA, LOC100134713, MT4, RASGRP2, PDGFB, PAXBP1, EDN2, PRKG2, ASCL3, MYCT1, KRT35, PCYT2, UNC119, ASMTL-AS1, RACK1, NPR3, C14ORF56, MGMT, GALR2, WDR55,
ZFR2, FSTL3, QTMAN, NEU2, SORT1, CANX, PKMYT1, CCDC102B, SLC25A1, KDM8, COL5A1, INHBB, CHPF, ZNF688, H3-4, GGTLC2, IFNA17, PPME1, P3H3, PALS1, LMX1B, RAPSN, MRPS12, F9, GUCA1B,
C9, CPS1-IT1, SHH, SH3BP2, CANT1, SCARB1, BCKDK, KMT2D, DUX4L8, BAZ2B, MGAT1, COL4A4, COX10, ST8SIA4, PLCG2, VARS1, SIPA1L1, GLP1R, TRADD, COLQ, BCAT2, MNS1, RARA, DNAH17, TEX14,
GTF2E2, SPP2, CHRNB3, RTEL1, ACTL7B, FLT3, CAVIN3, ANKZF1, MIPEP, CEP131, EPN1, ZMYND10, FUT7, KRI1, TAF6L, ARFGEF2, GLP2R, LDOC1, FAM182A, SCAP, GRK1, TCN2, IDH3G, PHF20L1, ITPK1,
MRC2, MXD4, DSTNP2, APOA4, NCOR2, TAFAZZIN, RAB28, MAPK8IP3, DNAJB12, C22orf31, B4GALT1, MMP25, RFC1, TBC1D19, MAPK14, HTR1A, SLC4A5, CXXC1, RPL15, DUSP8, CACNA1I, MBL1P, TOB2, ALOX12B, RBPJL,
ADAMTS13, CACNA1E, GNAS, IRF7, SMC6, CNTFR, RAP1GDS1, CDHR2, PHF2, CEP250, ACHE, LCT, N4BP3, MVD, PTMS, B4GALNT1, VPS53, CIITA, PAPPA2, ERCC4, BPY2, SLC5A7, TASL, BSG, H2AC4,
MFNG, UBXN1, BICC1, TNNT2, OSGIN2, KCNJ5, RHOBTB2, ARAP2, GPAA1, CRYBA1, COLEC11, SHCBP1L, NMT1, RTF2, ABCG4, LTB4R, TTLL5, FGF22, ABO, STX16, OGA, LOC100130741, MAPK4, TUBA8, KIF17,
SLC12A4, LDLR, LIMS3, PPP2R1B, TLX2, SPDEF, OCRL, KRT85, MGAT5, B2M, PNPLA3, CEP152, MICALL1, MAP3K7, HEMK1, IL18, GGA2, MED31, L3MBTL1, POM121, MRPS18C, TNS4, WNT8B, ZNF471, ELP6,
TPMT, KLHL18, SKI, SETDB1, PLAC4, AARS1, RANBP10, NEURL1, PCSK6, CCT8, LMAN2, RIBC2, LHB, PTPN21, CRYBB2, TMSB10, OGT, CD180, SPTBN5, DOP1A, SYT12, EBP, ANTXR1, STMN3, TMEM258,
MRPL48, LCAT, GDF2, SLC6A11, FN3K, SIRPB1, AHI1, LOC100507424, SFSWAP, BMP8B, GPR4, SPATA1, FHIP2B, PIERCE1, NDUFS4, KLKB1, TPM1, PKN2, TUBB6, EFCAB6, ERAP2, HIP1, KIF25, PSKH1, TP53TG5,
HOXA2, LRPPRC, HERC4, CARF, SLC15A1, TRIP6, RHOT2, RHOA, ZNF286A, SLC35G2, NENF, ABCC6, NAT8B, RDH8, RPL12, FCGR1A, CHMP6, PFDN1, TLE6, LIPA, ART1, DHX57, DYM, AOC4P, SKAP1,
TAF7L, ARMH3, SEMA3F, HR, RIPOR2, CPLANE2, FSCN2, OR51E2, INSL6, GBF1, TCF12, LMAN2L, PDCD6, PIP4K2B, CAPN10, SREK1IP1, FAIM, TEX13A, HCG26, MTA2, APBB3, UBE2V2, RAF1, ABCB11, FMO4

Down-regulated or lower (300):
HMHB1 DDX47 SENP3 KCNQ3 CBX5 CAPRIN2 BACE1 GOLGA8G LOC100507164 ERC2 FAIM2 ANXA2 PLEKHA5 MPL CASQ1 CRYZL1 CD55 OPRM1 GPR45 TBC1D10B ARHGAP32 ITGB3 RPS19 TMEM223 VPS28
CABP1 SCRN3 ADAMTS20 RPS6KB1 NDST3 COIL PI4KB GAPDH C10orf88 RFPL1S DIPK1A INTS8 VENTXP1 GP6 AAMP CD3E H2AC15 RAD9A GPR75 ARPP21 LRCH3 FMO1 INVS NIN CAMK2A
SUOX MYH13 MTHFS ABCD4 FAM32A C1orf50 DTYMK CYLC1 MAP3K5 GCNT3 APH1A ANAPC10 FOXA2 RNF41 BCL2A1 HPCAL4 GFI1B CNKSR2 ERCC3 TUBB1 INCENP ASCL2 MAPK8IP2 AKAP6 IDI2-AS1
RIMS1 CDK5R2 GRM1 LLPH JAK3 CLEC4M VANGL1 ERC2-IT1 RFX3 ZNF518A SLC25A42 IL3 TFIP11 NUFIP1 PIMREG ZFP37 RAB3GAP1 BRINP3 TSSK1B ADRA1B BUB1 GMEB1 ORC1 CABP5 ZNF529
SUZ12 SART3 KLRB1 RPS23 SEMG1 DCAF17 FOXN2 ATP1A3 CASP3 SHB GDF15 GABRR1 PCDHA2 XIAP HUWE1 MERTK INPP4B REPIN1 GRM7 PRAME JUNB TRMT9B SLCO1A2 EDA DTWD1
TWF1 TOE1 H2AC17 ZNF281 LRP8 NEUROD6 NKRF F2RL3 EDEM1 TAF5 RPS10 NSG2 STYXL1 MAGEA11 GTF3C1 TIMM44 LOC729164 CREBL2 UTP18 CYP2C19 SCN2B TEX41 BCL2L1 CDKL1 HS2ST1
ZNF239 FLJ13224 UBE3B DNALI1 KCTD3 MMP8 OTUD4 CCDC91 BTBD7 DDX43 CHD7 PLEKHM1 SRD5A3 GRIN2D DDX25 SSX5 ST8SIA3 ADCY1 DBT KAT8 MYT1L OCLM GRM6 MON1B DTNA
MYL6B C1orf159 EPB42 GOLGA2P5 FBXO41 SDC1 DPH5 PHKA1 KLF1 MYO7B TPI1 MAGEF1 GPR85 NRG2 MRE11 RPH3A SLC14A1 LTK MATCAP2 DCAF15 MARK2 RAB8B FAM120C AAK1 TEX261
SETD4 GPR135 NPAS2 FDXR PTPRH DECR1 GPR25 RAB3A BAZ2A NPY2R ITGB5 SPACA1 LAD1 ZNF174 CYREN NFU1 TAF1C OR1E1 UNC5C CCDC82 NT5C2 DRD4 DEXI MEGF8 B3GALT5
MCCC1 GTF2F1 CCR7 HNRNPH3 HSPA12A TBC1D29P ATAT1 CD96 C5AR2 PCDH1 CTDNEP1 OR52A1 ZSCAN32 TP63 SLC18A1 CRYGA GAP43 STX6 CNKSR1 TOR1A DIAPH2-AS1 EMC2 TSKS GZMA GCNT2
VEZF1 TEX11 TBC1D15 CD3D TMEM248 CALML3 VPS9D1 SMG6 MAP6D1 MORC1 KCNJ14 LOC145678 CYP2U1 NCAPD3 DLGAP1 KDM4D TMC7 THAP3 PRR16 COMT HNF1A KCNH1 RPL9 LY9 TCP10L3
RRP15 ZNF385D SEMG2 EPHA5 HIF1A LINC00328 PACC1 UGT8 SMAD9 ABCD2 DUSP9 DDIT3 SCARA3 SCG3 DRD3 PLD1 INTS15 KNL1 H6PD MYOF FAM186A CH25H RCOR3 IER3 TIPRL

Gene set: PDPK1 knockdown 96h HCC515
